Organism: Mus musculus
Source: Enrichr library HDSigDB Mouse 2021
Set type: gene signatures collected for Huntington's disease research
Resource: https://www.hdinhd.org/

Genes (233):
Fgf12, Ezr, Gabrb3, Ackr3, Glrb, Ntsr2, Wls, Cyp26b1, Aqp4, Gas7, Rab13, Btg1, Gde1, Tuba1b, Nudt4, Nfkbia, Synj1, Maff, Nrxn1, Vdac1, B3galnt1, Trim23, Inpp4a, Jph3, Abhd6,
Ptch1, Bag3, Slc1a3, Grem1, Aldh1l1, Pax6, Rab31, Timm23, Pafah1b1, Sdc2, Map2, Prune2, Laptm4b, Prpf4b, Tob2, Kcnab2, Camkk2, Heph, Pon2, Napg, Tpd52l1, Mlc1, Gabra5, Arhgdia, Bcap29,
Lgals8, Gfap, Prps1, Cct2, Rtca, Zbtb18, Nnt, Atp2b2, Slc14a1, Palld, Picalm, Cplx2, Rap2a, Mapk8ip1, Uqcrc2, Gem, Tril, Slco4a1, Slc15a2, Vamp3, Gnb5, Aqp1, Kcnab1, Ids, Spock2,
Syn2, C4b, Plcl2, Aldh6a1, Map2k4, Stag2, Tbl1x, N4bp2l2, Dlg1, Rsrp1, Pcdhga10, Copa, Pgk1, Pcdhga5, Nudt21, Bcl2, Atrnl1, Plscr4, Fam107a, Cyria, Syt1, Rab6b, Emx2, Dtna, Flcn,
Mog, Pcdhga3, Apoe, Spon1, Tob1, Rgs4, Gja1, Plod2, Gad1, Tuba1a, Hspa8, Acsbg1, Ywhae, Slc7a11, Itgb3bp, Kcnk1, Pcdhga11, Map1b, Rab5a, Gucy1b1, Rnf14, Nsg1, Mybpc1, Grin2a, Gpc5,
F3, Pcsk1, Gnb1, Itpkb, Gmnn, Cpd, Tm9sf4, Stmn3, Tm6sf1, Mfsd6, Scn2b, Etnppl, Cited2, Rgs20, Plpp3, Sdc4, Wwtr1, Hmgcs1, Egfr, Zfp36l1, Sox9, Efemp1, Id4, Lhx2, Fermt2,
Prepl, Asph, Igfbp2, Arpc4, Rab6a, Pcdhga6, Mag, Rhobtb3, Yipf5, Rasgrf1, Lpl, Spock3, Ttc3, Slc39a6, Slco1c1, Rab1a, Tmeff1, Psen1, Srpk2, Pde4dip, Mid1, Hsd11b1, Gdap1, Lrp4, Hacd3,
Timm17a, G3bp2, Exoc5, Fhl1, Mbnl2, Mapk1, Foxp1, Nr2e1, Pdlim5, Fgf2, Vamp1, Scamp1, Gls, Adgra3, Tmem47, Sort1, Snap25, Scarb2, Pcdhga12, Slc8a1, Dnm1l, Hspb1, Actb, Ifitm2, Notch2,
Bdh2, Ppm1e, Il17rb, Ndrg3, Slc4a4, Acly, Pak1, Clcn4, Pltp, Dpy19l1, Pnisr, Grsf1, Bbox1, Cdr1, Ntrk2, Itpr1, Nrep, Idh3a, Rap2b, Ifitm1, Ednrb, Cdk14, Tmem176b, Atp6v1a, Erbin,
Tax1bp3, Tpd52, Ddit4, Kcnn3, Pcdh7, Atp6v1c1, Dusp3, Prkar1a

Set: HD Markers In Human Motor Cortex (HG-U133B) E-AFMX-6
Study: E-AFMX-6
